Set: CHMP2A
Species: Homo sapiens
Database: Harmonizome dataset CM4AI KOLF21J CRISPRi Gene Perturbation Atlas
Description: charged multivesicular body protein 2A. CHMP2A belongs to the chromatin-modifying protein/charged multivesicular body protein (CHMP) family. These proteins are components of ESCRT-III (endosomal sorting complex required for transport III), a complex involved in degradation of surface receptor proteins and formation of endocytic multivesicular bodies (MVBs). Some CHMPs have both nuclear and cytoplasmic/vesicular distributions, and one such CHMP, CHMP1A (MIM 164010), is required for both MVB formation and regulation of cell cycle progression (Tsang et al., 2006 [PubMed 16730941]).[supplied by OMIM, Mar 2008] (NCBI Entrez Gene Database, 27243)
Set type: gene perturbation
Association: gene-gene perturbation associations by differential expression of gene A following perturbation of gene B
Measurement: gene expression by RNA-seq

Increased expression (327):
OR52H1, EHHADH, FAM131B, TMEM100, SHC2, AIFM3, TRIL, ADAM33, FCRL5, CORO1A, KCNRG, TNFAIP6, NRROS, HAS2, GSG1, C1orf146, NME8, FCGBP, PPP1R1B, RXFP1, NPPC, ADCK5, EXO5, SPINK1, PPP1R9B,
THAP8, ISM1, C1orf115, C1orf116, GFRA1, BACE2, DPEP1, USF1, MICALL2, MGARP, TMEM74, LMBRD1, CIART, NOP9, DNAAF3, CHRNA10, IL18R1, RAMP3, PLA2G15, IL23R, FARSA, NR2F2, ZNF483, OR52A1, ANXA2R,
MADCAM1, NFU1, MDH1B, MMP24, GPR183, SLC28A2, GLIS1, KCNE2, DPPA3, CCDC38, NUDT18, S100A2, COL15A1, LARP4, HIPK4, HEPHL1, NCCRP1, TMEM200C, OXT, ACADS, SACK1A, IRF2-DT, RIPK4, PLEKHA2, BCAN,
MALRD1, PDC, ANO9, NEURL1, ASB2, PELI3, OR52E4, OR52E5, AMOT, CLEC6A, BEST3, GPR139, ZNF527, ZNF526, DPY19L2, LINC02762, LOC124906010, SMIM31, NPIPB2, FNDC11, DEUP1, GARIN2, SLC49A3, GARIN5A, MSANTD5,
SHISAL1, STUM, CCDC9B, ACP3, GOLGA6L7, BCDIN3D, PPM1M, PRB4, ACHE, GABRB2, NCAN, SLC22A14, PIGC, SRR, LDHD, SLC6A19, ABCC9, CRTC2, SOX7, MVK, RASL10A, DNAJC5G, PTPRB, FOSL2, CCR6,
ALKBH6, SH2B2, GSN, ZNF862, CLDN23, LENG9, CCDC120, OSCP1, SMIM10L2A, INAFM1, KCNAB2, TMEM233, CATSPERD, SLC22A25, BICD1, CARD14, G0S2, NODAL, VWA2, TMEM61, WFDC3, CPA2, MAB21L2, GABRR2, IRGM,
RPS25, LIMCH1, P2RY11, PLEKHN1, DSC1, IL18, CDHR3, CRYBB1, BMX, SSUH2, LRRC43, RND1, SLA2, ANKLE2, IGFBP7, RAD21L1, NLRC5, RABGGTA, ZDHHC11B, KLHL6, PXMP4, TSLP, LIN7B, CNGB3, TEX11,
QRFP, CDH24, ANKDD1B, KLHL10, CITED1, EXD1, SERPINB9, ABI3, PCSK4, SMPD1, SYT4, STRC, TAP1, CCDC178, CD247, FAT2, CHRNA9, CHRNA3, MOB3C, CD200R1, TSLIG3C, ACSBG2, PLD2, CNBP, KLC3,
SVOPL, SLC6A20, SCN1B, LHX8, HSD11B1, ART3, STOX1, ZNF829, SAP25, TTC36, AMDHD1, SHOX, NTSR1, PGM5, IL32, SLC34A2, KCNH6, AOC3, ADIRF, NPAS4, ABCA10, PNMT, CD86, LPAR5, SLC24A4,
AMACR, CD177, PBXIP1, NBPF9, LANCL3, TRMT10A, ZNF408, NUP62CL, CELA2B, PRSS50, HSPB2, PDCD1, MMRN2, ZBBX, THAP10, LRRC37B, SRF, SUV39H1, UPK3BL1, IL15, VPS37C, RABIF, ZBED5, CPSF1, SLX9,
HCN1, ID1, NUDC, FBLIM1, IGBP1, PMM2, TBCA, BRWD1, MCF2L, APLP2, KIAA0319L, RNF166, SEC11A, TMSB15A, SLC25A29, ALDH2, CDCP1, RALY, WDFY1, RTF2, EYA1, EPC2, HOMER2, COX6A1, SLC25A32,
ITM2B, SPMIP6, CKMT2, PANX2, HTRA1, AJAP1, PIGH, NSD3, TUBB2B, TESC, RPS28, PPDPF, EMP2, P3H2, MRPS27, BRCA2, DLEU7, ESD, RELB, FAM76A, KYAT3, ERF, GAL, MRPL57, SNX22,
SLC22A1, TMEM86B, LYSMD1, CHPT1, SRP54, CMIP, IRS2, ITGB8, SIRT4, C4orf51, USP51, HSF2BP, FAM162B, P4HA3, RAI14, USP32, OMA1, CISH, CDADC1, TRIM21, RHOV, KCNJ12, TMEM132D, FTL, RPL13,
AHCYL1, SKIC3

Decreased expression (219):
MED30 GRPEL2 COPG1 CRIP3 FERMT1 HAUS8 DOCK4 IER3 LMAN2L PRSS48 HPDL C3orf52 ADM CHDH TERF1 NUP85 PIK3R3 TBC1D23 MSL3 IPPK ICA1L TMEM8B VIPR2 NFRKB DEF8
ETV3 ANAPC13 FBXO33 KITLG SIK3 SCN9A KLHDC7A FANCE TMEM106C FAM149B1 SNRPD1 ANKRD36B RDM1 MIDEAS FMC1 BPNT1 MARCHF11 SORBS3 TEX15 RINT1 ALDH4A1 AAR2 CD55 C2CD2 PHF2
MCMDC2 SOCS3 PARP11 PAPOLA PRRT2 EVA1C ERLIN2 ZDHHC14 MAP3K21 DAG1 ZNF821 ACD HSPA5 PNMA1 ARHGAP31 CFAP36 AP1M1 UBE2L6 URB2 NSG1 RNF11 DPH7 POT1 SHISAL2B CAPN10
NSUN3 CD74 ZNF169 LIPA PCLO AUTS2 SENP3 SLC2A10 PPFIA2 C14orf132 SPINK8 SPDYE1 SAMD3 ACADSB MBNL1 PRKCQ EEFSEC UBE3B CNOT10 PTCD3 CHD2 PEX10 KLHDC10 PGM3 MOSPD2
NBEAL1 LYSET INF2 ZNF845 PEX19 SDE2 ZNF544 CEP83 ZNF414 DMPK RFESD RAB42 QRICH2 ENPP2 TSSK3 CD4 CALB2 TGFB1 KRTDAP WDR31 PEX11G FAM13C N4BP2L1 GLIPR2 ETFRF1
CARMIL2 H2AC21 TBKBP1 EOLA1 CATSPERE CFAP161 BOC AP5B1 ARMC3 SLC35A2 APC2 SMARCA2 MEOX2 TRHDE PODXL CFAP43 PIWIL2 TCF24 GMPR ID4 SNCB PNPLA5 H2AC12 ZNF628 LMCD1
OMG CTDSP1 SMYD2 GNG3 VEGFC FAM110C HMX2 CAND2 MORC4 KLHDC9 ZFP30 H2BC8 CEACAM19 NR2E3 UBOX5 KCNH2 FZD4 ACSM3 MCRS1 INPP5K CDYL2 WNT5B PRPF4 PARD6A CLSTN2
NINJ2 TNS1 PPT2 PSD3 PCYT2 EML1 SIT1 TIRAP ZNF543 HDAC11 ZNF385C FAM89B ADHFE1 RHEBL1 ZNF629 TBC1D10A C14orf39 STAMBPL1 SHC1 SEMA3A TTC3 DDX10 BRD8 EPRS1 EMID1
MIER3 SHF KIF26A SLC2A8 DPYS SDHA DEK SRP72 GALC WDR12 DCUN1D5 RPS6KA5 UQCC1 POLR1E CENPS RND3 SEC13 ARHGAP21 RCC2
